# BRD-A45498368_WYE-125132_MCF7_24_h_0.37_um

Organism: Homo sapiens
Source: Harmonizome dataset LINCS L1000 CMAP Signatures of Differentially Expressed Genes for Small Molecules
Set type: small molecule perturbation
Association: gene-small molecule associations by differential expression of gene following small molecule perturbation
Measurement: gene expression by L1000 assay

Increased expression (93):
TBX3, INPP4B, CTDSP2, TPP1, OLFM4, DKK3, DAPK1, OXA1L, ERBB4, TNFSF10, EVL, LETMD1, PSMB8, KLHL24, PDLIM1, SPSB3, ANK3, ZNF91, CP, LXN, MAP2K5, TPBG, ACTA2, WDR45, ERBB3,
ACKR3, NEBL, PAN2, MXI1, VCAN, NPTX2, GOLGA8A, SRSF5, ST6GALNAC2, EPCAM, C2CD5, SLC38A1, SMAD3, HSD17B11, EIF3E, VIM, MTA1, SLC16A6, CCNB1IP1, CCNG2, IFITM1, SH3YL1, EIF4B, CDK5RAP3, HLA-DPA1,
POLR1D, DHRS3, PNRC1, RPS11, FBN2, SNHG32, PGGHG, 1060P11.3, MYC, GPNMB, TNFAIP2, FOXO4, NSA2, SMYD2, YPEL5, RPS4Y1, HOOK2, PLCB4, DSC2, IGBP1, GRN, EIF3F, NOP53, IGF1R, ABCC3,
ENPP2, MMP7, EIF3L, LPAR6, GALC, SPATA20, RGS10, HLA-E, DIAPH2, RPL22, SOX9, NUPR1, PPFIBP2, SOX4, HBP1, FXR1, REG3A, DGLUCY

Decreased expression (63):
- ACLY (ATP citrate lyase)
- ACOT7 (acyl-CoA thioesterase 7)
- BRCA1 (BRCA1 DNA repair associated)
- BTG3 (BTG anti-proliferation factor 3)
- CCNE2 (cyclin E2)
- CD320 (CD320 molecule)
- CDC25A (cell division cycle 25A)
- CDC6 (cell division cycle 6)
- CDK2 (cyclin dependent kinase 2)
- CYBA (cytochrome b-245 alpha chain)
- DBI (diazepam binding inhibitor, acyl-CoA binding protein)
- DEF8 (differentially expressed in FDCP 8 homolog)
- DHCR7 (7-dehydrocholesterol reductase)
- DTL (denticleless E3 ubiquitin protein ligase adapter)
- EBP (EBP cholestenol delta-isomerase)
- EIF1AX (eukaryotic translation initiation factor 1A X-linked)
- EIF5A (eukaryotic translation initiation factor 5A)
- EMP3 (epithelial membrane protein 3 (MAM blood group))
- ENDOD1 (endonuclease domain containing 1)
- ENO1 (enolase 1)
- FEN1 (flap structure-specific endonuclease 1)
- G0S2 (G0/G1 switch 2)
- GCH1 (GTP cyclohydrolase 1)
- GINS1 (GINS complex subunit 1)
- GINS2 (GINS complex subunit 2)
- HAT1 (histone acetyltransferase 1)
- HOPX (HOP homeobox)
- HPGD (15-hydroxyprostaglandin dehydrogenase)
- HSPA8 (heat shock protein family A (Hsp70) member 8)
- ICMT (isoprenylcysteine carboxyl methyltransferase)
- IER3 (immediate early response 3)
- ISG15 (ISG15 ubiquitin like modifier)
- LMO4 (LIM domain only 4)
- MALL (mal, T cell differentiation protein like)
- MAP2K3 (mitogen-activated protein kinase kinase 3)
- MCM10 (minichromosome maintenance 10 replication initiation factor)
- MCM6 (minichromosome maintenance complex component 6)
- MELK (maternal embryonic leucine zipper kinase)
- MRPS12 (mitochondrial ribosomal protein S12)
- NQO1 (NAD(P)H quinone dehydrogenase 1)
- P4HB (prolyl 4-hydroxylase subunit beta)
- PARP2 (poly(ADP-ribose) polymerase 2)
- PCNA (proliferating cell nuclear antigen)
- PGK1 (phosphoglycerate kinase 1)
- PHGDH (phosphoglycerate dehydrogenase)
- PNP (purine nucleoside phosphorylase)
- POLE2 (DNA polymerase epsilon 2, accessory subunit)
- PPIF (peptidylprolyl isomerase F)
- PSMC3 (proteasome 26S subunit, ATPase 3)
- RAB5IF (RAB5 interacting factor)
- RFC2 (replication factor C subunit 2)
- RRM2 (ribonucleotide reductase regulatory subunit M2)
- SCAND1 (SCAN domain containing 1)
- SLC26A2 (solute carrier family 26 member 2)
- SNRNP25 (small nuclear ribonucleoprotein U11/U12 subunit 25)
- SQLE (squalene epoxidase)
- STAT3 (signal transducer and activator of transcription 3)
- TAGLN2 (transgelin 2)
- TGFB1 (transforming growth factor beta 1)
- TK1 (thymidine kinase 1)
- TUBB6 (tubulin beta 6 class V)
- TUBG1 (tubulin gamma 1)
- XIST (X inactive specific transcript)
